# CPC006 HCC515 6H-elesclomol-10.0

Organism: Homo sapiens
Source: Enrichr library LINCS L1000 Chem Pert
Set type: genes differentially expressed after treatment with a drug or compound
Resource: https://clue.io/

Up-regulated or higher (43):
PHGDH, CIB2, ERGIC3, AMT, ERLIN1, ADAM18, AMZ2, RARB, PLCB3, IGHM, EPOR, CXCR1, HSP90B1, BNC2, FOXC2, CACNA1I, ABCA1, CDHR1, PTK2B, BSPRY, NREP, ESR1, ZNF586, HADHA, HNF4G,
ARL6IP1, C11ORF48, DICER1, TMEM258, IDE, ALDOB, CCND3, CEP97, ZIM2, KLHL21, MELK, PNLIPRP2, JPT2, HNRNPM, HOMER2, GATA3, GAPDH, LOXL1

Down-regulated or lower (23):
AOX1, APMAP, ARHGEF18, ATP6V0A1, BAIAP3, CACNB1, CCDC33, CCDC40, COPS7B, COPS8, DCP1A, DDX17, FGFR4, GPR137, HTR3A, HTR5A, LDHC, NALF2, NSDHL, PATJ, PDE4DIP, TM4SF1, ZNF821
